Organism: Homo sapiens
Source: Harmonizome dataset Tahoe Therapeutics Tahoe 100M Perturbation Atlas
Set type: drug perturbation
Association: gene-drug perturbation associations by differential expression of gene following drug perturbation
Measurement: gene expression by RNA-seq

Increased expression (100):
- INTS6 (integrator complex subunit 6)
- ABTB2 (ankyrin repeat and BTB domain containing 2)
- ZSWIM6 (zinc finger SWIM-type containing 6)
- HIVEP2 (HIVEP zinc finger 2)
- HSP90AA1 (heat shock protein 90 alpha family class A member 1)
- SMAD3 (SMAD family member 3)
- SAMD4A (sterile alpha motif domain containing 4A)
- SVIL (supervillin)
- GBE1 (1,4-alpha-glucan branching enzyme 1)
- AGAP1 (ArfGAP with GTPase domain, ankyrin repeat and PH domain 1)
- TLE4 (TLE family member 4, transcriptional corepressor)
- FMNL2 (formin like 2)
- MYO5B (myosin VB)
- LPP (LIM domain containing preferred translocation partner in lipoma)
- SIPA1L1 (signal induced proliferation associated 1 like 1)
- HDAC9 (histone deacetylase 9)
- ARHGAP26 (Rho GTPase activating protein 26)
- NPM1 (nucleophosmin 1)
- TRIO (trio Rho guanine nucleotide exchange factor)
- SLC12A2 (solute carrier family 12 member 2)
- IMMP2L (inner mitochondrial membrane peptidase subunit 2)
- AHNAK (AHNAK nucleoprotein)
- ADAMTS9 (ADAM metallopeptidase with thrombospondin type 1 motif 9)
- JARID2 (jumonji and AT-rich interaction domain containing 2)
- NAV2 (neuron navigator 2)
- GRB10 (growth factor receptor bound protein 10)
- PCLO (piccolo presynaptic cytomatrix protein)
- SHANK2 (SH3 and multiple ankyrin repeat domains 2)
- DCBLD2 (discoidin, CUB and LCCL domain containing 2)
- NEDD4L (NEDD4 like E3 ubiquitin protein ligase)
- GULP1 (GULP PTB domain containing engulfment adaptor 1)
- CRIM1 (cysteine rich transmembrane BMP regulator 1)
- NFKB1 (nuclear factor kappa B subunit 1)
- SQSTM1 (sequestosome 1)
- SIK3 (SIK family kinase 3)
- SHB (SH2 domain containing adaptor protein B)
- CTNNA1 (catenin alpha 1)
- ETV6 (ETS variant transcription factor 6)
- SMOC1 (SPARC related modular calcium binding 1)
- AEBP2 (AE binding protein 2)
- MAST4 (microtubule associated serine/threonine kinase family member 4)
- ATXN1 (ataxin 1)
- HOMER1 (homer scaffold protein 1)
- CEMIP2 (cell migration inducing hyaluronidase 2)
- EXT1 (exostosin glycosyltransferase 1)
- SPTAN1 (spectrin alpha, non-erythrocytic 1)
- PIK3R3 (phosphoinositide-3-kinase regulatory subunit 3)
- HMGA2 (high mobility group AT-hook 2)
- TJP1 (tight junction protein 1)
- ATF3 (activating transcription factor 3)
- DOCK1 (dedicator of cytokinesis 1)
- UBC (ubiquitin C)
- CTBP2 (C-terminal binding protein 2)
- PRELID2 (PRELI domain containing 2)
- RIGI (RNA sensor RIG-I)
- APLP2 (amyloid beta precursor like protein 2)
- TRAPPC9 (trafficking protein particle complex subunit 9)
- RPL4 (ribosomal protein L4)
- SP100 (SP100 nuclear body protein)
- SDC4 (syndecan 4)
- LRRC23 (leucine rich repeat containing 23)
- ANKRD33B (ankyrin repeat domain 33B)
- RIPK1 (receptor interacting serine/threonine kinase 1)
- PPP1R13B (protein phosphatase 1 regulatory subunit 13B)
- FARS2 (phenylalanyl-tRNA synthetase 2, mitochondrial)
- TBC1D8 (TBC1 domain family member 8)
- HSPA8 (heat shock protein family A (Hsp70) member 8)
- BTBD9 (BTB domain containing 9)
- IFI44L (interferon induced protein 44 like)
- MAP4K4 (mitogen-activated protein kinase kinase kinase kinase 4)
- LRMDA (leucine rich melanocyte differentiation associated)
- SGMS2 (sphingomyelin synthase 2)
- ZNF638 (zinc finger protein 638)
- FER (FER tyrosine kinase)
- SENP5 (SUMO specific peptidase 5)
- EPC2 (enhancer of polycomb 2)
- SLC9A1 (solute carrier family 9 member A1)
- EIF4A2 (eukaryotic translation initiation factor 4A2)
- HSPH1 (heat shock protein family H (Hsp110) member 1)
- PPP6R3 (protein phosphatase 6 regulatory subunit 3)
- EPB41L5 (erythrocyte membrane protein band 4.1 like 5)
- LYST (lysosomal trafficking regulator)
- BACH2 (BACH transcriptional regulator 2)
- ZC3H12C (zinc finger CCCH-type containing 12C)
- RNF213 (ring finger protein 213)
- H2AC6 (H2A clustered histone 6)
- VPS13B (vacuolar protein sorting 13 homolog B)
- ITGA2 (integrin subunit alpha 2)
- HPCAL1 (hippocalcin like 1)
- NABP1 (nucleic acid binding protein 1)
- CHST15 (carbohydrate sulfotransferase 15)
- PTPRG (protein tyrosine phosphatase receptor type G)
- TANC2 (tetratricopeptide repeat, ankyrin repeat and coiled-coil containing 2)
- DST (dystonin)
- DENND1A (DENN domain containing 1A)
- ATP1B3 (ATPase Na+/K+ transporting subunit beta 3)
- PRKCA (protein kinase C alpha)
- H1-0 (H1.0 linker histone)
- RFX3 (regulatory factor X3)
- KDM4B (lysine demethylase 4B)

Decreased expression (100):
GAPDH, TMSB10, GPRC5A, TPT1, PTMA, TMSB4X, HMGA1, KRT19, RPL35A, F3, LAMB3, MUC4, ANXA2, LAMA4, LDHA, B2M, NPEPPS, KRT7, PABPC1, EZR, EIF1, KRT18, TPM4, S100A6, HLA-B,
MT2A, YWHAZ, ERO1A, SERPINB1, DLG1, LY6E, EPS8, IFI27, TPI1, UGCG, NDRG1, IGFBP3, RPS6, RPL23, TM4SF1, RPLP1, RPS13, RPS19, FTH1, FTL, POTEF, TMEM123, RIOK3, EMP1, RPS21,
KRT17, PGK1, S100A10, CANX, KRT8, HLA-A, RPL12, RPL19, ANLN, EGR1, C6orf132, CD2AP, ACTG1, CAV1, PPDPF, KPNB1, PLAT, RPS24, TOP2A, LOC112694756, C3, RPL8, RPS5, NUCKS1, RPS14,
MYOF, RACK1, MKI67, HSP90B1, HLA-C, ASPH, SMC4, FUT8, WFDC2, RPL37, PHLDB2, ZFP36L1, PLAU, RPL31, IFITM1, MAL2, RAB6A, RPL34, RPS29, CALM2, TXNRD1, ITGB1, TNFRSF21, RBM25, DSG2

Set: Belumosudil (mesylate)_Panc 03.27
Belumosudil (mesylate) perturbation in Panc 03.27 cell line (Tahoe Therapeutics)
